# LJP006 HEPG2 24H-withaferin-a-1.11

Organism: Homo sapiens
Source: Enrichr library LINCS L1000 Chem Pert
Set type: genes differentially expressed after treatment with a drug or compound
Resource: https://clue.io/

Up-regulated or higher (41):
ABCB6, ABHD4, ADM, AKR1C1, AKR1C2, ALDH3A1, ALOX5, CEBPB, CLEC2B, CYP1B1, DMBT1, EMP2, FRZB, G6PD, GABRE, GLUL, H2BC8, HMOX1, HSPB8, INPP4B, MAST4, MLPH, MMP12, MUC1, NQO1,
PDIA3, PDZK1IP1, PTN, S100A8, S100A9, SERPINA1, SERPINA3, SLC7A11, SPINK1, SQSTM1, TCN1, TENT5A, TNC, TXNRD1, UCHL1, UGDH

Down-regulated or lower (46):
KRT8 LYPLA1 IGKV1-5 RELN EIF5A MRPL15 IGKV4-1 UGT2B28 GOLT1B ITM2C AKAP12 PERP TBC1D9 PNMA2 COL3A1 EIF2S3 IGFBP1 LAMP5 FXYD2 BGN HLA-DQA1 THBS1 IGFBP7 TM4SF1 HMGCS1
SRGN DSP PSPH GRB14 CDK1 CAMK2N1 EAPP PCCB JADE3 NEDD9 GLUD1 PFKL SULF1 THY1 AK4 RBM3 THAP11 VCAM1 CDKN2C INSIG2 MAL
